Rapamycin_CHP-212
Homo sapiens, Harmonizome dataset Tahoe Therapeutics Tahoe 100M Perturbation Atlas

Rapamycin perturbation in CHP-212 cell line (Tahoe Therapeutics)

Set type: drug perturbation
Association: gene-drug perturbation associations by differential expression of gene following drug perturbation
Measurement: gene expression by RNA-seq

Increased expression (100):
- AKAP12 (A-kinase anchoring protein 12)
- PLAT (plasminogen activator, tissue type)
- ANTXR1 (ANTXR cell adhesion molecule 1)
- EEF2 (eukaryotic translation elongation factor 2)
- EXT1 (exostosin glycosyltransferase 1)
- CEMIP (cell migration inducing hyaluronidase 1)
- FNDC3B (fibronectin type III domain containing 3B)
- LSAMP (limbic system associated membrane protein)
- VEGFA (vascular endothelial growth factor A)
- RPTOR (regulatory associated protein of MTOR complex 1)
- FAM13A (family with sequence similarity 13 member A)
- MEF2A (myocyte enhancer factor 2A)
- VCL (vinculin)
- PCBP2 (poly(rC) binding protein 2)
- ZBTB20 (zinc finger and BTB domain containing 20)
- NFAT5 (nuclear factor of activated T cells 5)
- TIMP3 (TIMP metallopeptidase inhibitor 3)
- FLNB (filamin B)
- PCBP3 (poly(rC) binding protein 3)
- REV3L (REV3 like, DNA directed polymerase zeta catalytic subunit)
- KCTD16 (potassium channel tetramerization domain containing 16)
- IGFBP3 (insulin like growth factor binding protein 3)
- COL4A2 (collagen type IV alpha 2 chain)
- VMP1 (vacuole membrane protein 1)
- PACS1 (phosphofurin acidic cluster sorting protein 1)
- N4BP2L2 (NEDD4 binding protein 2 like 2)
- ITPRID2 (ITPR interacting domain containing 2)
- SLC6A6 (solute carrier family 6 member 6)
- GULP1 (GULP PTB domain containing engulfment adaptor 1)
- TIMP2 (TIMP metallopeptidase inhibitor 2)
- FLT1 (fms related receptor tyrosine kinase 1)
- FRMD4A (FERM domain containing 4A)
- SPTBN1 (spectrin beta, non-erythrocytic 1)
- BPTF (bromodomain PHD finger transcription factor)
- MCL1 (MCL1 apoptosis regulator, BCL2 family member)
- GBE1 (1,4-alpha-glucan branching enzyme 1)
- ASCC3 (activating signal cointegrator 1 complex subunit 3)
- HIVEP2 (HIVEP zinc finger 2)
- MTHFD1L (methylenetetrahydrofolate dehydrogenase (NADP+ dependent) 1 like)
- ADARB1 (adenosine deaminase RNA specific B1)
- HNRNPC (heterogeneous nuclear ribonucleoprotein C)
- EPAS1 (endothelial PAS domain protein 1)
- TPST1 (tyrosylprotein sulfotransferase 1)
- THSD4 (thrombospondin type 1 domain containing 4)
- TPM1 (tropomyosin 1)
- CADM1 (cell adhesion molecule 1)
- SLC2A3 (solute carrier family 2 member 3)
- SIK2 (salt inducible kinase 2)
- LRRFIP1 (LRR binding FLII interacting protein 1)
- IGFBP5 (insulin like growth factor binding protein 5)
- PTPRM (protein tyrosine phosphatase receptor type M)
- FNDC3A (fibronectin type III domain containing 3A)
- GPC5 (glypican 5)
- ADAMTS1 (ADAM metallopeptidase with thrombospondin type 1 motif 1)
- MYH9 (myosin heavy chain 9)
- LIMCH1 (LIM and calponin homology domains 1)
- FAM219A (family with sequence similarity 219 member A)
- CUX2 (cut like homeobox 2)
- LINGO2 (leucine rich repeat and Ig domain containing 2)
- GAS7 (growth arrest specific 7)
- PPP1R15A (protein phosphatase 1 regulatory subunit 15A)
- VCAN (versican)
- SLITRK6 (SLIT and NTRK like family member 6)
- AHR (aryl hydrocarbon receptor)
- ARHGAP9 (Rho GTPase activating protein 9)
- ADGRB3 (adhesion G protein-coupled receptor B3)
- COL5A1 (collagen type V alpha 1 chain)
- RAP1B (RAP1B, member of RAS oncogene family)
- EGR1 (early growth response 1)
- ANKRD50 (ankyrin repeat domain 50)
- ARHGAP42 (Rho GTPase activating protein 42)
- COL4A5 (collagen type IV alpha 5 chain)
- ENPP2 (ectonucleotide pyrophosphatase/phosphodiesterase 2)
- GAB2 (GRB2 associated binding protein 2)
- DHX40 (DEAH-box helicase 40)
- GOLGB1 (golgin B1)
- PTPRE (protein tyrosine phosphatase receptor type E)
- FTH1 (ferritin heavy chain 1)
- CALD1 (caldesmon 1)
- HIP1 (huntingtin interacting protein 1)
- EIF4B (eukaryotic translation initiation factor 4B)
- CTSB (cathepsin B)
- RPL3 (ribosomal protein L3)
- STC1 (stanniocalcin 1)
- RAI14 (retinoic acid induced 14)
- PTGS2 (prostaglandin-endoperoxide synthase 2)
- NPM1 (nucleophosmin 1)
- ANKS1A (ankyrin repeat and sterile alpha motif domain containing 1A)
- ST6GALNAC3 (ST6 N-acetylgalactosaminide alpha-2,6-sialyltransferase 3)
- ZCCHC7 (zinc finger CCHC-type containing 7)
- IL4R (interleukin 4 receptor)
- SCARB1 (scavenger receptor class B member 1)
- PHLDA1 (pleckstrin homology like domain family A member 1)
- PALM2AKAP2 (PALM2 and AKAP2 fusion)
- P4HB (prolyl 4-hydroxylase subunit beta)
- LOXL2 (lysyl oxidase like 2)
- GOLGA2 (golgin A2)
- PDE10A (phosphodiesterase 10A)
- NDRG1 (N-myc downstream regulated 1)
- NR4A1 (nuclear receptor subfamily 4 group A member 1)

Decreased expression (100):
DDX1 PTMA IGF2 LPIN1 COL1A1 FMN1 VIM GAPDH SYT1 SOS1 NUCKS1 ACTG1 RPL38 NCAM2 HNRNPA2B1 TRIB2 HSPA5 CDH10 DDX5 H3-3B RPS24 LMNA AHNAK TMSB10 GNAS
IFI16 MEIS2 NCOR1 ZNF804A RPL23 ZMYM2 KDM3A UNC5C NPEPPS PTPRK CCND1 COL3A1 STAT1 TPT1 CENPF HSP90AA1 HAND2 RPL35A RAD21 MAP1B RIGI WSB1 TOP2A RPL32 CALM2
HMGB2 EIF3E PTK2 RNF213 PABPC1 YWHAZ AP3B1 VDAC1 RPLP0 ARID4B TNRC6A HNRNPH1 NRG1 MKLN1 SLC25A36 PDZRN3 SCD RPL34 TNFRSF19 GPHN KDM5B LMAN1 PARP14 SEPTIN2 RBPJ
DIAPH3 MARCKS LRP1B TNPO1 HIF1A SEC63 KIF21A SCLT1 SPAG9 PLCB4 RPS19 FUS RPS21 ABI2 NFE2L2 XPO1 LRFN5 CKAP5 NAP1L1 SOX4 ROBO2 ARL6IP1 CSDE1 TOMM20 RPL4
